# SOX3 KO MOUSE GSE53760 CREEDSID GENE 1668 DOWN

Organism: Mus musculus (genes given as human orthologs)
Source: ChEA3 benchmark signatures
Content: genes that go down after a single transcription factor is knocked out, knocked down or overexpressed (GEO study)

Genes (182):
SLC38A5, FOXH1, SLC16A3, FAH, PRSS8, SHISA6, STX3, DCXR, DHRS3, RXRG, RNF128, MIR380, AHR, PCYT1B, FHDC1, TERC, MIR300, PENK, LSR, MIR485, RHPN2, JARID2, GSAP, RBPMS2, PHOX2A,
FEZF1, EGR1, MIR302D, PIM2, MIR367, MIR302C, SFN, OTUD6A, KCNJ3, SLC7A3, TUBB4A, ARID3B, NPTX1, HDAC6, ITGB5, UCP2, FST, GSTK1, CORO2A, OLFML2A, SOX3, MIR302A, PNPLA3, SMTNL2, SLITRK3,
TFCP2L1, SLC35F2, MAGI2, S100A1, PDZD4, MIR377, FGF5, ELMO1, AR, SDSL, MIR433, EGR2, IL17RD, GSTT1, MIR154, ATP1B2, DDIT4, SLC2A3, ROR1, SVOP, ACP3, ST14, APOE, HMGN5, FOXO3,
ALDOC, MAGEL2, SRGN, SLC6A1, ONECUT3, ALOX12, GBX2, MMP25, PPP1R1B, CASR, CHRM4, NDRG2, LAD1, MEG3, LDB2, HMX3, PERP, IQGAP1, LAMA5, MIR487B, HAND1, GRIA3, LIX1, CCN5, GRB7,
ATP2A3, THY1, ENPP3, DEF6, MAPK13, SEMA4F, SALL4, DOK5, MIR382, MIR539, NKX1-2, MIR665, VRTN, CLDN6, VSTM2B, SLC27A2, POU5F1, IGFBP2, PAX2, DBX1, SPINT1, EOMES, FABP3, GABRA3, DNMT3B,
ECHDC2, CHRDL1, SNTA1, VGLL3, MIR410, ZMYND8, RNASE1, TAAR3P, PFKL, EBF1, MPZL2, ZSCAN10, OTX2, CYP26A1, SNRPN, KISS1, AMIGO3, TCFL5, GABRA4, KRTAP5-3, NR1I4, MIR302B, MIR543, BCL6B, GSN,
GLP1R, HMOX1, SEMA3G, LRP11, PLS3, CDH1, SLC39A8, MGARP, CLVS2, FEZF2, PLCXD1, WNT8A, EPS8, COL1A2, NANOG, TNFRSF19, PCSK1N, FGF10, MIR134, MIR127, TFE3, MID1IP1, KCNG4, EZR, PCDH1,
OLIG3, TNNI2, TMEM163, PLCG2, MIR668, EPHA1, EPCAM
